CPC017 HT29 6H-jx 401-10.0
Homo sapiens, Enrichr library LINCS L1000 Chem Pert

Set type: genes differentially expressed after treatment with a drug or compound
Resource: https://clue.io/

Up-regulated or higher (20):
APOC4, ASGR2, ASH1L, ASS1, ATXN2L, ATXN7L1, AURKA, BBS9, CAPRIN1, CERS4, CLN8, DCTN5, FGF21, FZD1, GABRP, ICAM3, PTK2, PTK2B, RFC5, SKIC2

Down-regulated or lower (28):
ATP1B1, BDH2, CDH3, COPS7B, DDX31, DTNA, DTX2, EZH2, GABPB1, HAVCR1, HUNK, HUS1, IFNA14, IFRD1, IPPK, ITGB4, KLHL26, KLHL27, KSR1, LTBR, NENF, NOS3, NPR2, NTRK2, PBX1,
PLA2G2E, PMEPA1, PRR14
